Organism: Homo sapiens
Source: Enrichr library LINCS L1000 Chem Pert
Set type: genes differentially expressed after treatment with a drug or compound
Resource: https://clue.io/

Up-regulated or higher (60):
- DDB2 (damage specific DNA binding protein 2)
- TM4SF1 (transmembrane 4 L six family member 1)
- SLC2A5 (solute carrier family 2 member 5)
- BHLHE41 (basic helix-loop-helix family member e41)
- ASNS (asparagine synthetase (glutamine-hydrolyzing))
- H2AC6 (H2A clustered histone 6)
- FDXR (ferredoxin reductase)
- LRP10 (LDL receptor related protein 10)
- MTSS1 (MTSS I-BAR domain containing 1)
- ITGAV (integrin subunit alpha V)
- PRNP (prion protein (Kanno blood group))
- THBS1 (thrombospondin 1)
- WT1 (WT1 transcription factor)
- CTSB (cathepsin B)
- NCOR2 (nuclear receptor corepressor 2)
- ADAM9 (ADAM metallopeptidase domain 9)
- IGFBP3 (insulin like growth factor binding protein 3)
- BTG2 (BTG anti-proliferation factor 2)
- MIR22HG (MIR22 host gene)
- MARCKS (myristoylated alanine rich protein kinase C substrate)
- MAF (MAF bZIP transcription factor)
- TWF2 (twinfilin actin binding protein 2)
- PLAUR (plasminogen activator, urokinase receptor)
- RRAS (RAS related)
- CDKN1A (cyclin dependent kinase inhibitor 1A)
- VAT1 (vesicle amine transport 1)
- PMEPA1 (prostate transmembrane protein, androgen induced 1)
- NEDD9 (neural precursor cell expressed, developmentally down-regulated 9)
- AKAP8L (A-kinase anchoring protein 8 like)
- H2BC5 (H2B clustered histone 5)
- TNFRSF10B (TNF receptor superfamily member 10b)
- MAFF (MAF bZIP transcription factor F)
- JAG1 (jagged canonical Notch ligand 1)
- ATP1B1 (ATPase Na+/K+ transporting subunit beta 1)
- DDIT4 (DNA damage inducible transcript 4)
- EGR1 (early growth response 1)
- DNAJC12 (DnaJ heat shock protein family (Hsp40) member C12)
- LGALS3BP (galectin 3 binding protein)
- ZMAT3 (zinc finger matrin-type 3)
- GADD45A (growth arrest and DNA damage inducible alpha)
- LDLR (low density lipoprotein receptor)
- ATF3 (activating transcription factor 3)
- TGFB1 (transforming growth factor beta 1)
- CEACAM6 (CEA cell adhesion molecule 6)
- CCND1 (cyclin D1)
- HAPLN1 (hyaluronan and proteoglycan link protein 1)
- ID2 (inhibitor of DNA binding 2)
- INPP1 (inositol polyphosphate-1-phosphatase)
- RPS27L (ribosomal protein S27 like)
- ITGA3 (integrin subunit alpha 3)
- SERPINE1 (serpin family E member 1)
- SATB1 (SATB homeobox 1)
- APBB2 (amyloid beta precursor protein binding family B member 2)
- ELF1 (E74 like ETS transcription factor 1)
- KRT23 (keratin 23)
- MT1X (metallothionein 1X)
- INHBA (inhibin subunit beta A)
- PSAT1 (phosphoserine aminotransferase 1)
- TCF7L2 (transcription factor 7 like 2)
- ABAT (4-aminobutyrate aminotransferase)

Down-regulated or lower (67):
ACTG2, AK4, ASPM, ASRGL1, BACE2, BRCA1, CADM1, CCNA2, CD36, CDC25A, CDC6, CDCA4, CDK1, CENPA, CENPU, CHEK2, COL15A1, CRYBG1, CSRP2, DCN, DLGAP5, DPT, DTL, ENPP2, EXO1,
EZH2, FABP5, FEN1, FHL1, GINS1, GINS2, GPC3, H2AX, HELLS, HLA-DPA1, HLA-DPB1, KYNU, LSM6, MAD2L1, MCAM, MCM10, MCM2, MCM3, MCM5, MCM6, MELK, MSH2, MSH6, PRDX2, PRKCH,
RAD51AP1, RFC4, RFC5, RRM2, S100A8, SFRP1, SKP2, SMAD1, TMEM97, TMPO, TNC, UBR7, UNG, VAV3, VTCN1, WNT5A, ZWINT

Set: LJP005 HEPG2 24H-PF-477736-0.37
